# 18β-Glycyrrhetinic acid_hTERT-HPNE

Organism: Homo sapiens
Source: Harmonizome dataset Tahoe Therapeutics Tahoe 100M Perturbation Atlas
Set type: drug perturbation
Association: gene-drug perturbation associations by differential expression of gene following drug perturbation
Measurement: gene expression by RNA-seq

18β-Glycyrrhetinic acid perturbation in hTERT-HPNE cell line (Tahoe Therapeutics)

Increased expression (100):
STC1, B2M, MT2A, NDRG1, TIMP1, TMSB10, HLA-B, TGFBI, TPT1, HSP90AA1, CALM1, HLA-A, INHBA, TFPI, SERPINE1, GAPDH, VIM, MAP4K4, MAP1B, RPL37A, RPL12, SAMD4A, EGR1, EIF4G2, CD44,
SIPA1L1, TIMP2, FTL, RPLP0, SPARC, ENO2, RPS3, RPS19, EIF1, MYO10, BASP1, CD59, RPS8, RPL9, CXCL8, ITGA2, CALD1, PALM2AKAP2, RPS12, PLOD2, ATF4, ZSWIM6, SH3RF1, TMBIM6, RPL36,
SLC38A2, EDIL3, ZFP36L1, LDHA, ITGA5, ATRX, PHLDA1, RPL23, NPTX1, NFAT5, NOTCH2, RPL11, COL8A1, RPL8, RPS17, F3, RAB13, LOX, PDE3A, RPL28, PTBP3, SIK3, RPL31, RPS27, LOC102724023,
LGALS1, MARCHF3, SLC4A7, KDELR1, NAV1, DLG1, NPC1, NR3C1, ATP2B1, S100A9, ARPC1B, ALCAM, ITPR2, DPYD, PDLIM5, RPS13, POTEF, ANO6, SGIP1, TMEM158, GLIS3, SON, HIVEP2, IGFBP5, CPA6

Decreased expression (100):
HSPA5, HSP90B1, COL1A1, MMP1, COL6A3, MYH9, PAPPA, ADAMTS6, SPAG9, ADGRB3, CANX, ELL2, AHNAK, TPM4, SOD2, PDIA3, HMGA2, UBC, CALU, HSP90AB1, NAMPT, CALR, EMP1, FN1, APP,
COL4A2, DYNC1H1, COL3A1, ABI3BP, SBF2, KDM3A, ADAMTS16, COL5A2, HLA-E, KIAA1217, OXR1, GREM1, COG5, RAI14, GPHN, RRBP1, FBN1, PDGFRB, AUH, P4HA2, SUCO, AP3B1, P4HB, TAF1D, NPAS2,
CAVIN1, SNX9, PDIA4, PNRC1, TRIO, POLR2A, USP3, PAN3, TNPO1, ANKIB1, COPA, STAT3, LAPTM4A, COL1A2, NGLY1, ADAMTS12, LIMS1, REV3L, WWTR1, RABGEF1, CLINT1, PRKG1, CEMIP, MMP12, NUP58,
TLN1, PRR16, AFAP1, RICTOR, GCC2, FNDC3A, SUPT5H, SEC31A, ATXN2, ACBD3, MCL1, RAB6A, PJA2, RHOQ, NAA16, DST, PCDH7, ABL1, BAALC, RHOA, HMGB2, H1-0, PAMR1, ACIN1, HIPK2
